Olanzapine-23 mg/kg in CMC-Rat-Liver-5d
Rattus norvegicus, Enrichr library DrugMatrix

Set type: genes differentially expressed in rat or human cells and tissues after a compound
Resource: https://ntp.niehs.nih.gov/drugmatrix/

Up-regulated or higher (325):
Aadac, Abat, Abca8a, Acly, Acsl4, Actl6a, Acy1, Adi1, Adora3, Adtrp, Afg3l2, Auh, Ahcy, Akr1c14, Akr1d1, Apcs, Arf5, Atf3, Atp1b1, Atp5mc1, Atp5mc2, Atp5mc3, Atp5mf, Atp5pb, Atp5po,
Baat, Babam2, Bcap31, Bet1, Bkgd, Bola3, C18h18orf32, C1galt1c1, C1h11orf98, C4bpb, C5h1orf210, Cand1, Cbr4, Ccdc126, Cd1d1, Cd302, Cd36, Cdc50a, Cdh1, Cept1, Chchd3, Chmp5, Chordc1, Churc1, Ciao2a,
Cltc, Cmbl, Cmpk1, Cnih4, Commd6, Copa, Cops4, Cox14, Cox5a, Cox7b, Cpeb4, Creld2, Crot, Cth, Cul3, Cxcl1, Cyb5a, Cyb5b, Cycs, Cyp2a2, Cyp2c22, Cyp2c6, Cyp2e1, Cyp51, Cyp7a1,
Dapk1, Ddc, Ddhd1, Ddx27, Decr1, Dgat2, Dhtkd1, Dlat, Dnajc15, Dpyd, Dram2, Dus1l, Dusp11, Eef1b2, Egr1, Eif2s1, Eif2s2, Emc2, Erlin1, Ethe1, Fahd2a, Fasn, Fbp1, Fgf9, Fkbp11,
Fkbp1a, Fmc1, Fmo5, Fos, Foxa2, G0s2, Gadd45a, Gamt, Gchfr, Gdi2, Gemin6, Gls2, Gnpnat1, Grpel1, Gsta3, Gstt3, Hadh, Havcr1, Hebp1, Hikeshi, HIST1H4B, Hmga2, Hnrnpm, Hprt1, Hrg,
Hsbp1, Hsd17b6, Hspa8, Hspe1, Hypk, Id3, Ier2, Il1a, Il33, Inmt, Itih4, Jun, Junb, Kank1, Kansl1l, Kdelr2, Kmo, Lage3, Laptm4b, LOC120101643, Lrp11, Mal2, Manba, Manf, Maob,
Map2k5, Mbl1, Mccc1, Mcee, Mdh2, Me1, Med21, Mif, Mpc1, Mrpl11, Mrpl15, Mrpl16, Mrpl17, Mrpl32, Mrpl41, Mrpl42, Mrpl50, Mrpl53, Mrps14, Mrps23, Mrps35, Mtch2, Mtx2, Nae1, Ndufa5,
Ndufb11, Ndufb5, Ndufb8, Nfe2l2, Nipsnap1, Nit2, Nme1, Nnt, Nqo1, Nsdhl, Nudt7, Orm1, Osgin1, Otc, P4hb, Pah, Pccb, Pdcd6ip, Pdia4, Pdk1, Pdk4, Perp, Pfdn1, Phb2, Phpt1,
Plaat3, Plbd1, Plk2, Plpp5, Pnpt1, Pnrc2, Polr2g, Ppa1, Ppif, Ppp1cb, Ppp4r3a, Prdx1, Prodh1, Prodh2, Psma1, Psma2, Psma5, Psma6, Psmb10, Psmb3, Psmb7, Psmb9, Psme2, Pyroxd2, Rab11a,
Rab38, Rab5if, Rack1, Ran, Rbbp7, Rbis, RGD1565889, Rnf139, Rnf5, Rnf7, Rnls, Rpl10, Rpl10a, Rpl23, Rpl32, Rpl35a, Rpl39, Rps10, Rps11, Rps17, Rps19, Rps20, Rps6, Scp2, Sdf2l1,
Sec11a, Sec23b, Selenof, Selenop, Serbp1, Serp1, Serpina10, Serpina3c, Shmt2, Skic8, Slc10a1, Slc25a25, Slc38a3, Slc39a4, Smco4, Smim14, Smim7, Snrnp27, Snx3, Sod1, Sod2, Sparcl1, Spcs3, Spp2, Sqor,
Srd5a1, Srsf11, Ssr1, Ssr2, St3gal6, Stac3, Stt3b, Sub1, SULT1C1, Sult1e1, Sult2a1, Tbca, Tbce, Tceal8, Tcp1, Tfrc, Tgoln2, Timm10, Timm23, Tm4sf4, Tm9sf2, Tmed10, Tmed2, Tmem126a, Tmem14c,
Tmem256, Tnfrsf9, Tpt1, Trap1, Trappc13, Tspan12, Ttn, Tubb4b, Txn1, Tyrobp, Ube2l6, Ugdh, Ugt2b15, Uqcrc2, Uxt, Vdac2, Vegfa, Vps29, Vps51, Washc3, Yipf5, Zfand6, Zfp260, Zfp36, Zfp36l1

Down-regulated or lower (275):
Abcc6, Abhd2, Abi1, Acaa1b, Acaa2, Acadl, Acadm, Acads, Acox1, Acox2, Acsl1, Acta2, Adh1c, Adipor2, Agt, Ak3, Akap17a, Akr1a1, Akr7a3, Alas2, Alb, Amfr, Ang, Ankrd46, Aox1,
Apoa1, Apoa5, Apoc1, Apoe, Arg1, As3mt, Asgr1, Atp2b1, Atp5f1a, Azgp1, Bach1, Bnip3l, Bsg, C13h1orf115, C1qa, C1qb, C1qc, C1s, C3, C5h1orf50, C9, Ca3, Cavin3, Ccdc47, Cd74,
Cdh17, Cdo1, Cdv3l1, Ces1c, Cfi, Chka, Cideb, Cldn3, Clpx, Clta, Clu, Col18a1, Comt, Copz1, Cox7a2l, Cp, Cpn1, Cpt1a, Crym, Csad, Csrp1, Ctsl, Cyp1a2, Cyp2c11, Cyp3a18,
Cyp4f6, Ddx24, Ddx6, Depp1, Dhrs3, Dmgdh, Dpys, Dynll2, Echs1, Eci3, Eef1g, Eef2, Egfr, Ei24, Emc3, Enpp2, Esd, Etf1, Etfb, F10, Fabp1, Fabp7, Fads2, Fbxo9, Fcgrt,
Fcna, Fgb, Fmo3, Ftcd, Fth1, Gabarap, Galnt2, Gbe1, Gck, Gclc, Gda, Gjb1, Gk, Glul, Gnmt, Gpat4, Grhpr, Gsta2, Gstm1, Guk1, H1f0, Hacl1, Hao2, Herpud1, Hexa,
Hibadh, Hmgn1, Hsd17b10, Hspa5, Ibsp, Ifrd1, Il6r, Insig2, Ip6k1, Isca2, Itih3, Itpa, Kcna2, Klf9, Pnp, L3mbtl2, Lamp2, Ldha, Ldhal1, Ldhd, Lhpp, Lipc, Lman1, Lrp6, Lrpprc,
Macrod1, Mcrip2, Mfsd2a, Mgat3, Mgat4b, Mgst1, Mpnd, Mpst, Mrfap1, Mrpl27, Msmo1, Msrb1, Mst1, Mtarc1, Mvk, Napa, Ndufa3, Ndufb7, Ndufs7, Nfib, Nit1, Nlgn2, Nme3, Nop53, Notch2,
Nr1h3, Nrep, Nt5e, Nudt4, Os9, Papss2, Pck1, Pdia3, Pecr, Pfkfb1, Pgam1, Pgap6, Pgk1, Phlda3, Pigr, Pitpnb, Plbd2, Plg, Plpp3, Pmpca, Pmvk, Pnpla2, Pc, Pon1, Pon2,
Ppcs, Ppdpf, Ppp1r3c, Prkd3, Proc, Prph, Psma4, Psmd3, Psmd4, Ptpn11, Ptprj, Pts, Pttg1ip, Pxmp2, Pxmp4, Rab29, Raly, Reep6, Retsat, RGD1563521, RGD1565157, Rida, Rnase4, Rpl29, Rpl6,
Scarb1, Sdf4, Sdhb, Secisbp2l, Selenbp1, Serpina3m, Serpina3n, Serping1, Sert1, Slc22a7, Slc25a10, Slpi, Smad5, Smpd1, Son, Sparc, Srrm2, Stard10, Stmn1, Stmp1, Sts, Suclg1, Sult1a1, Sumo3, Swi5,
Tacr1, Taldo1, Timm8a1, Tln2, Tmbim6, Tmem150a, Tmem176a, Tob2, Tprg1l, Tsc22d1, Tsku, Tst, Ttc13, Ube2b, Upb1, Use1, Vtn, Wbp1l, Wfdc2, Xpo7, Xylb, Ybx1, Ybx3, Yipf1, Zfp354a
